Gene set: CRCGN016_MCF10A.WT.HP_24H:H11
Species: Homo sapiens
Database: Harmonizome dataset Carcinogenome Chemical Perturbation Carcinogenicity Signatures
Description: diallyl phthalate 33.15 um perturbation at 24 h in MCF10A.WT.HP (Carcinogenome)
Set type: small molecule perturbation
Association: gene-small molecule perturbation associations by differential expression of gene following small molecule perturbation
Measurement: gene expression by L1000 assay

Increased expression (12):
- SATB1 (SATB homeobox 1)
- COMP (cartilage oligomeric matrix protein)
- RRS1 (regulator of ribosome synthesis 1)
- NCK2 (NCK adaptor protein 2)
- KIF5C (kinesin family member 5C)
- SPAG4 (sperm associated antigen 4)
- STIMATE (STIM activating enhancer)
- SMIM40 (small integral membrane protein 40)
- KDM5D (lysine demethylase 5D)
- AXIN1 (axin 1)
- TLCD3A (TLC domain containing 3A)
- BACE2 (beta-secretase 2)

Decreased expression (18):
CCNB1 PLK1 SLC7A5 ANXA2 STUB1 RXYLT1 ITGAE S100A8 ERC2 PSMB8 PIK3C2B MRPL30 HMGCR SGK1 HTRA1 EIF5 SPTB ZNF415
